LJP006 MDAMB231 3H-QL-XII-47-3.33
Homo sapiens, Enrichr library LINCS L1000 Chem Pert

Set type: genes differentially expressed after treatment with a drug or compound
Resource: https://clue.io/

Up-regulated or higher (127):
ABL1, ACKR1, ADAMTS1, ADH1B, ADRB2, AKAP12, ALCAM, AMOTL2, APOLD1, AQP1, AQP3, AREG, ARID5B, ARL4C, ATF3, AZGP1, BCL6, BHLHE40, BTG1, BTG2, CCN2, CDKN1A, CDKN1B, CDKN1C, CEBPD,
CEMIP2, CHIC2, CITED2, COL14A1, CORO1A, DLC1, DST, DUSP1, DUSP10, DUSP2, DUSP4, DUSP5, DUSP6, EGFR, EGR1, EGR2, EGR3, ELF3, ELN, EPAS1, ETS2, FGFR4, FOSB, FOSL1, FOSL2,
FOXO3, FXYD6, GABARAPL1, GADD45A, GADD45B, GATA3, GDF15, GEM, HBEGF, HES1, ID4, IER2, IER3, IER5, IGF1R, IL6, INSIG1, IRS1, IRS2, JUN, JUNB, KIF14, KLF10, KLF2, KLF4,
KLF6, KLF9, KRT14, KRT17, LDLR, LIF, LMCD1, MAFF, MCL1, MT1F, MYC, NAV3, NEDD9, NFE2L2, NFIL3, NIBAN1, NR3C1, NR4A1, NR4A2, NR4A3, PDE4B, PER1, PER2, PFKFB3, PHLDA1,
PMAIP1, PPP1R15A, PTGER4, PTN, RELB, RFTN1, RGS16, RHOB, SDC4, SERPINB2, SERPINE1, SIK1, SOX9, TFPI, TGIF1, TIPARP, TMEM176B, TNFAIP3, TSC22D1, TSC22D3, TUFT1, ZBTB16, ZBTB20, ZFP36, ZFP36L1,
ZNF274, ZNF331

Down-regulated or lower (58):
NMU, TCFL5, RTN1, CP, DKK1, PYCARD, APP, PSCA, GET1, CCDC47, SERPINB4, LOC100272216, PODXL, MCTP1, SEL1L3, CTSK, STEAP1, AKR1B10, ZMYND8, PRKAR2B, CLCA4, MAN1A1, CALU, PIR, TTC3,
DUOX2, GJA1, IARS2, CHST15, PCP4, MXRA5, SLC47A1, COCH, CDK2AP1, RCN2, SERPINB3, IGL, S100A9, CSTB, TFRC, PI3, LY6D, TSPAN13, POSTN, ABCC5, LAPTM4B, LEF1, ACSL5, GOLGA8A, DIO2,
CEACAM1, S100A8, SLC1A1, CFB, MAGED1, S100A7, LTF, IGF2R
